Organism: Homo sapiens
Source: Enrichr library LINCS L1000 Chem Pert Consensus Sigs
Set type: genes differentially expressed after treatment with a drug or compound
Resource: https://maayanlab.cloud/sigcom-lincs/#/Download

Up-regulated or higher (246):
EBP SETMAR QPCT RAB25 PLGRKT RPA3 IGFLR1 SLC39A4 SPP1 KDM5D MDFIC CHMP6 WWOX LMO4 GSTA4 MYCL ORC4 SLA REEP5 AQP3 LGALS1 SALL1 ANKRD49 TMEM47 PECR
HCLS1 TPM4 GPM6B LAIR2 PRKD3 SPA17 TYROBP HEBP2 SOSTDC1 ENO2 FAR2 SLC15A2 RAB23 PPDPF TMEM168 MAL CRIP1 BPHL DERA AGR2 POLE2 BDH2 DACH1 AMD1 CHEK2
POP5 TUBB2A GMDS DRC9 EMX2 ODC1 SCRG1 PLN AKR7A2 FPGS NR2F1 ADI1 TSPAN12 GINS2 CEP70 GATA2 TXNDC9 CETN2 GALNT3 ING3 RAB32 CHI3L2 ICA1 FOXC1 MAP2K6
CDH2 TSPAN31 LEF1 GCHFR SRGN HOPX RFC2 ASF1A SCNN1A CCNA1 METRN PMP22 EIF1AY GNG7 HOXB7 AKAP7 CEACAM6 SERPINF1 GALNT1 RNH1 MCM5 ACOT9 BHLHE41 UBE2C PIPOX
NME4 GRWD1 CCL5 CDC45 GLDC RNF167 LCK MUC4 PFN1 NAE1 LYZ NDRG2 ID4 LIPT1 KRCC1 C2CD5 SATB2 RPL36 PON2 CCNA2 RIOX2 SPON1 RAB27A CITED2 FGFR3
SERPINB6 STYXL1 FAM171A1 DHRS11 PSIP1 MOXD1 SIDT1 QKI BCHE SPAG4 PIMREG KLRB1 COQ2 LMO3 ALDH3A2 CHCHD7 SINHCAF VAV3 ALOX5AP CD99 PMEL MARCKSL1 NREP HES1 BIRC5
IL2RB FAM107A FKBP1B CCNB1IP1 MCOLN1 STAP2 RHOB CENPU RPS4Y1 TNFSF13 CHEK1 PHYH GGCT RASGRP1 NRCAM NMB NEDD9 PLBD1 PGLS SUMO3 SLC47A1 RNASE6 WWTR1 CKB ID2
EGLN3 ADA2 ID1 FZD5 TYRP1 BAMBI LSM2 CD2 S100A10 CD3D KCNN2 TMEM45A IL2RG DDX3Y MOCOS ZIC1 SORL1 TNC KDELR3 CD200 PTX3 SEMA4C PODXL CHL1 ANXA2
UBE2E3 CHP1 LTF SMAGP SEL1L3 FABP7 APOC2 LGR5 RNASET2 CDH6 TOX3 MLF1 COPS7A AUTS2 ARPC1B AP1S1 CDK2AP1 CANT1 S100A2 ESRP1 ATP8A1 LAGE3 PRKRA SORBS2 ACTA2
KRT10 TLE5 MPPED2 SPARC DUT MLF2 PTGDS S100P TSPAN6 LYPD1 MXRA7 ADH5 DCTN2 HPGD LPAR6 MS4A6A STIMATE LY86 VRK1 WFDC2 ATP6V0E2

Down-regulated or lower (245):
C5AR1, B4GALT5, MET, CXCL10, KLK5, TNFRSF10B, MEST, GPC3, NUP85, VDAC1, NOAZFP, RASSF2, CAMSAP2, TXNRD1, PTGS2, PXDN, CANX, ENPP1, GABRP, MYL2, ABCC5, STK10, CA12, CSRP3, AGTR1,
BAG3, IFITM1, HSPA5, SFRP1, APOC3, MMP19, TLR4, CYP2C8, ISG15, AZGP1, CA2, NXF3, TAP1, SPTBN1, PAPSS2, ADGRE2, GOLGA8A, RSF1, SLC1A4, NID2, PDLIM5, ANO1, RCBTB1, MYBL1, SDC4,
LDOC1, ARHGAP29, PIP, GNAI1, FBN2, HSPA9, SUPV3L1, WBP4, DYSF, CGA, PPBP, CDC25B, MT1HL1, MRPS16, INPP4B, ACADVL, AKR1C3, TBX3, RGS5, FOXO1, MT2A, DKK1, RAP2A, CALML3, CNN3,
RFTN1, SERPINA5, ADGRE5, RABGGTB, MT1H, CRISP3, SCG5, SLC7A5, FADS3, CUL4A, ANXA3, PDGFRL, TFR2, KRT14, FMO1, AHNAK, MYBPC1, MT1E, SERPINA1, VNN1, GSTM3, TBC1D9, LRP2, SLCO3A1, PIM1,
CDS2, SOX11, PEG3, PTN, SLC43A3, DNAJB6, ALDH1A1, HEATR1, MTCL1, ADCY9, DNAJA3, OLFML2A, ADIRF, PPFIA1, CKM, HSPB3, CD36, AMIGO2, RTN2, KRT23, SLC7A1, EIF3A, GABRE, L1CAM, PCNA,
NT5E, TMEM131L, KRT8, CELSR1, TEX10, TNNT1, EEF1A2, SLC39A6, CHST15, PLPP2, DLK1, SCGB1D2, ATP1A1, DRAM1, GCH1, OLFM1, TTN, MAGED2, IGF2BP3, SLCO4A1, HSPA1A, SLC16A1, SLC38A1, CD44, CLCA2,
KLHL41, PLXND1, TNFAIP6, VPS13A, TMED5, ALB, ACTA1, EGFL6, SQSTM1, MMP9, VTN, PDGFC, IL1RN, ARNT2, HSPA4, SERPINA3, KLK7, SIRT3, IRS2, APBB2, ABCC1, NTRK2, MT1G, TRIO, BEX1,
SLC39A14, TIMP1, CDR2L, HSPH1, DDX21, PIEZO2, MYL1, SMC1A, LIMS1, APOA1, DOCK9, BCL2L2, TCN1, FKBP4, MT1X, SMPX, MYH3, E2F2, GPER1, SLC16A6, ABLIM1, NUCLEOLIN, APLP2, ANKRD27, SYT1,
LGALS3BP, AKR1C2, OAS3, PIK3IP1, TNNI2, SIRPA, ALCAM, NVL, MARK3, CDC20, MYOT, RGS16, SGCE, AREG, EHD3, NPY1R, PTHLH, TNNI1, KCNJ2, ZC3H11A, CRABP1, BEX3, NPTX2, OAT, SLC30A1,
IFI27, CA3, CRABP2, TENT4A, ASS1, EFHD1, MX1, SDHA, BTBD3, CST1, COL15A1, ZNF721, LY6E, RC3H2, ZCCHC14, APOD, PEG10, SEC14L1, KRT17, CTSL

Gene set: Trazodone
